MGS150 Murine quad fxr v ctl PMID Unknown
Mus musculus, Enrichr library SysMyo Muscle Gene Sets

Set type: genes differentially expressed in disease samples or models against controls
Resource: http://sys-myo.rhcloud.com/

Down-regulated or lower (9):
Kera, Fxr1, Tsc22d3, Plaat1, Stk25, Pla2g7, Cpxm2, Fmod, Smyd2
